KCNMA1 knockdown 96h HT29
Homo sapiens, Enrichr library L1000 Kinase and GPCR Perturbations

Set type: genes differentially expressed after knockdown, knockout, mutation or overexpression of the named gene
Resource: https://clue.io/

Up-regulated or higher (300):
CYLC1, F11, PTPRS, NFKB2, MED18, INKA2, SARDH, CAPN6, LPGAT1, HRH3, RPL13A, MST1L, CYP2B6, ZIM2, ELAC2, CTAGE1, HAAO, CFAP74, PCCA, PAX3, RPS19, DNAAF8, DDX25, TAF1D, ACP1,
IKZF2, STXBP2, BTN2A3P, ZNF35, MAS1, RPL6, FABP5, APBB2, TSC22D3, RXYLT1, CPLX2, MAP1LC3C, RIC8B, IL22, LOC730227, PHLDB1, ADGRE5, GPATCH2L, SMPD2, PTCD3, OR2B2, PIK3C2B, CDH20, PPEF2, CDCA4,
MAPKAPK5-AS1, FCGR1A, KRT35, PRSS22, PPP4R4, TMCO1, MUC8, BECN1, PCSK7, OR12D2, SVEP1, SMIM14, PRG4, TM9SF3, NR2C1, RBM26, NOS1, BLCAP, CABP5, TTPA, PRDM5, ABCD4, ARHGEF5, EEF1G, SCARB1,
HFE, CEBPA, MAT2A, TDP1, CSN3, GRIN2C, INPP5B, KIR3DX1, OLFML1, SACM1L, RPS16, SYT2, LRAT, JTB, CACNA1B, SLCO1A2, RPS13, PTH1R, SPACA1, RPS3, EIF3F, EPRS1, GHSR, FRYL, SSTR1,
PIN1P1, PODXL2, TAF12, ERBB3, HSD17B1, S1PR2, OR7E19P, UGT2B15, TRBV10-2, KIF24, PRO2012, AKT2, TP53BP1, CNOT9, GCM1, SMIM2, TP53AIP1, MR1, NUS1P3, TRMO, A4GNT, GPT, EMX1, SETD4, ZNF384,
DKFZP434C153, TSPY1, PROZ, C2CD2, RBMY2FP, NET1, SIL1, GNA15, ARL6IP4, SEC24D, DENR, SEMA6D, EEF1A1, RPL29, ZIC4, ARIH2, ATF6B, ZXDB, SIK2, MAP3K13, PAK4, BICDL1, SMAD5-AS1, ADGRE3, KLF12,
RPS6, NECTIN1, MTHFD2, AVPR1A, ACAD10, SRPX2, PPP1R7, TSPO2, BAZ2B, LOC646934, CDX1, SSTR5, SHMT1, COA1, NOS1AP, RAB28, PSMD9, NR6A1, TNR, CRHR2, NFIL3, BTRC, NSUN7, GCGR, DERA,
MBL1P, MNX1, AMBP, IKZF1, KAZALD1, RPS6KA1, CSF2RA, RPS27, CSN1S1, GFM1, BTN3A1, FLJ20712, APOE, LY6G6E, SERPINA3, FKBP14, SNX13, TECTA, RHOD, BEST1, MAN1A2, CYP2C8, RPL37, ZMYM2, SCIN,
TRPM3, TNKS, EIF4EBP1, TMEM156, OR7A17, YAF2, VAX2, PDX1, PDK3, SLC12A3, CBX8, SERGEF, ABI3BP, PIGF, GJB3, WARS2, HADH, AANAT, LOC282997, RASSF9, BRD8, ELOVL6, P2RX3, ZNF287, KRT37,
PUS3, TEX28, GDF9, HOXA11, KDM4D, PVT1, CLEC4E, LMX1B, RPS10, TLL2, RPS15, PCK2, AAAS, COPS8, TBXAS1, HPR, C2orf42, RPL14, NCK2, RPS28, ABCC9, COL4A4, ETV1, B3GALT1, OR7C2,
ORC2, NPHS1, FAXDC2, LPAL2, ZNF225, HOXA5, ZNF174, ZFR2, TK2, TADA2A, CRYBA4, RPL24, CHRNB3, CANT1, TMED10, ZNF197, CRYBA1, UBXN1, ERG28, MATN1, ZSWIM1, ARHGEF10L, MRPL19, RAB3GAP1, GPR12,
HOXA6, AFG2B, ISOC1, KIAA0753, HTRA1, GLP1R, NT5M, CADPS, NUP214, DFFB, CAMKMT, MCPH1, PAFAH1B3, PRSS23, DRD2, IVD, HOXA10, GHRHR, PLEKHA2, CA5B, IFNA10, SLC2A4, ITGB3, CHIA, ATP4B

Down-regulated or lower (300):
AAR2, ABCD2, ACHE, ACO2, ACOXL, ADAM18, ADAM30, ADAM5, ADARB1, ADRA1D, ADRB1, ANP32CP, AQR, ARMCX4, ASMT, ATAD3A, ATP11A, ATP2B3, ATP6V1E1, BAZ1B, BAZ2A, BOP1, BRCA2, BRF1, BRSK2,
BUB1B, C1orf159, C22orf46P, C2CD5, CACTIN, CBFA2T2, CCNH, CCT8L2, CDC25B, CDH8, CENPT, CEP250, CHRM5, CHRNE, CIITA, CLSPN, CNGB1, CNKSR2, CRACDL, CRELD2, CRX, CRYBB3, CRYGA, CTAGE11P, CTNNAL1,
CUL2, CYP2A7P1, DCTN1, DDR1-DT, DENND6B, DGCR2, DGCR8, DGKE, DLGAP1, DLGAP2, DNTTIP2, DOC2A, DRAP1, DRD3, DSN1, DUSP21, EDC4, EFNA2, EHMT2, EIF4G2, ELL, EMILIN2, ENTREP2, ESRRB, ESS2,
ETV3, EWSR1, EXOC6B, EZH2, F2RL3, FAM13C, FAM182B, FAM224A, FAM90A1, FANCA, FASTKD5, FBXL8, FBXO41, FBXW4P1, FGF23, FNDC8, FOXN1, FRMD1, FSTL4, G3BP1, GABRR2, GCNT4, GGA1, GJA8, GML,
GNG13, GNL3LP1, GOLGA8G, GP6, GPATCH1, GPR135, GPR21, GPR31, GRIN2B, GTF2A2, GTSE1, GUCY1B2, H3C2, HCG4B, HDAC2, HEXA-AS1, HOXA4, HOXD12, IFNA6, IGLV6-57, IL10, IRS4, ITGB5, JMJD6, KALRN,
KCNH1, KDM3B, KIF25-AS1, KIF2C, KLHL22, KRT8P12, KSR1, LATS1, LENEP, LINC01587, LLPH, LMAN1L, LMTK2, LOC100093698, LOC100131298, LOC100294145, LOC400084, MAGEB1, MAP2K7, MAPK1, MAPK1IP1L, MAST2, MBD3, MCM2, MCM3,
MED15, MNAT1, MRPL40, MRPS11, MRPS18C, MS4A2, MTMR8, MTNR1A, MTRF1L, MTSS2, MUSK, MVD, MYO9B, NCAPG, NCAPH2, NCLN, NDUFA2, NECAB3, NOL10, NOVA2, NPHP1, NPHP4, NRDE2, NSDHL, NUP54,
OCM2, OPN1SW, OPRD1, OR2H1, OTOF, OXSR1, PACS1, PAX4, PBOV1, PCDH11X, PCDHA2, PCDHA9, PDHX, PES1, PFKL, PHF24, PHLPP2, PI4KA, PIDD1, PLAAT2, PLSCR2, PMM2, POFUT2, POLR3F, POLRMT,
POMT2, POU3F3, POU6F2, PPIL2, PPP1R2C, PPP1R3A, PPP6R1, PPP6R2, PRAMEF11, PRKAA2, PRKAG2, PRMT8, PRO2964, PRPF31, PSG11, PSMD12, PSMD4, PSORS1C1, PTGER3, PUF60, PYGO1, QSER1, RAB6B, RAD54L, RANBP1,
RARA, RBFA, RCVRN, RECQL4, RECQL5, REEP5, RNF122, RPA4, RPL32, RPS12, RPS18, RPS4X, RRH, RUNX2, S100A4, SAFB, SCCPDH, SIRT4, SIRT5, SKIC8, SLC12A4, SLC25A13, SLC4A5, SLC5A4, SLC6A7,
SMC4, SNTG2, SP3P, SPAM1, SPART, SSTR4, SUMO2, SYN3, TACR1, TAPT1, TBL1Y, TEF, TET3, THOC5, THPO, TIMM50, TMEM8B, TNK2, TOP3B, TP73, TRMT61A, TSBP1, TTC22, TUB, UBE2C,
UBE2L3, UCP1, URB1, USP29, USP6, VPS16, VPS45, VSX1, WHR1, WNT6, WSCD2, XRCC6, ZMAT5, ZNF280A, ZNF335, ZNF391, ZNF407, ZNF440, ZNF460, ZNF549, ZNF696, ZNF74, ZNF749, ZNF771, ZNF821
